GSTK1
Homo sapiens, Harmonizome dataset LINCS L1000 CMAP CRISPR Knockout Consensus Signatures

glutathione S-transferase kappa 1. This gene encodes a member of the kappa class of the glutathione transferase superfamily of enzymes that function in cellular detoxification. The encoded protein is localized to the peroxisome and catalyzes the conjugation of glutathione to a wide range of hydrophobic substates facilitating the removal of these compounds from cells. Alternative splicing results in multiple transcript variants.[provided by RefSeq, Jan 2009] (NCBI Entrez Gene Database, 373156)

Link: https://ncbi.nlm.nih.gov/gene/373156
Set type: gene perturbation
Association: gene-gene associations by differential expression of gene A following perturbation of gene B
Measurement: gene expression by L1000 assay

Increased expression (250):
KRT7 ARID4A SORL1 UCP2 E2F2 PLK1 SLC39A8 ALCAM PODXL OXTR BLTP2 MELK QPCT RAMP1 EMX2 CLDN10 SPRED2 SLC15A2 ATP2B1 DERA MUC16 TESC RAB25 WT1 SCGB2A1
PUF60 PROM1 XK CALB1 KRT8 ALAS2 ABCG2 EPCAM LMO2 PRKCA LAT2 LAMP5 PAK1 ZYX MT1H EPS8 CYBA SLC34A2 MT1G PPP2R3C NPTX2 RARRES1 RNF128 AMIGO2 CLEC11A
FOLR1 SPCS3 BRINP3 HOPX PCSK1N ACSL5 TCTA SGCG AHSP HBD COPS7A FAM169A MT1HL1 TP53I3 C7 NME4 EDN3 GLB1L2 TCEAL2 SPRY4 DKK1 UBE2S SLC4A1 FAM3C INAVA
SPON1 RNPS1 FOXM1 TMEM100 MDK FDPS CYP4F3 SPINT2 SST SNCA DIRAS3 FJX1 MT1M KCNJ16 CDC42EP3 PSMB10 IL15 SH3YL1 TXNL4B HTATIP2 SMARCD2 RBM47 CDC20 TACC3 CNR1
PON3 SLCO1B3 GPM6A HOMER3 LY86 CDH2 MSLN SPAG5 CST3 EPB42 LINC00623 CD81 GYPC DEFB1 DOK5 PCP4 LAMC2 HAL APLP2 NT5E DGKZ LY75 DST AP1M2 SCAND1
GAP43 LYPD1 GTF3A HS2ST1 ARL4A CDKN1B TMOD1 TM4SF4 AQP4 FASTKD5 FAM107A SLC12A1 PCGF2 MYH11 RIMBP2 PBLD IMPDH2 MBOAT7 RNASE2 HMBS CAMK2N1 CDC45 UBTF ATF5 CDT1
PDZK1 SLC1A1 MAOB EIF4E2 PLS1 RBM42 ANAPC15 PAGE4 RBM38 CCK PPP1R14B TCIM PQBP1 LSM5 PINLYP MOAP1 GRAMD1C MT1F GAD1 CXCL14 RAD23A GLDC COMT AHCY SCG5
RAP2C RPS4Y1 GALNT14 TBX2 NLGN4X ZMYM2 ME1 GALC GRWD1 TIMM9 ASCL1 NT5DC2 SLCO4C1 RGS4 ETV5 ENPEP RUBCNL DPP6 DDX11 ADAT1 COLEC11 DPY19L1 SLC22A3 PRPS2 TRAF4
BBOX1 HOXB7 FASN SYT1 FLNA PLPPR1 TCF21 PABPC4 PRR13 FLT3 HMGA1 C14orf132 RASGRP2 RNASET2 RPS6KA2 PRKD3 SEMA5A DKK4 LSAMP MRPS12 HOMER1 FLOT2 SLC75A1 AATF SHCBP1
LBH STRAP DNAJC6 OLIG2 DCXR CXADR LTBP2 FRY PIPOX PAH ENTPD3 ASF1B RAB21 DENR GPRASP3 NBEAL2 LMO3 ADAM28 ZNF124 KLHL2 QPRT SMS MOXD1 PRPF4 LPCAT1

Decreased expression (250):
PLA2G2A, RPS6KA5, TWIST1, IFI44L, LUM, PGGHG, RCBTB2, FABP4, LPAR6, PMP22, SFRP4, SERPINE2, SCARB2, PHACTR2, NCK1, KRT15, AZGP1, COMP, RTN2, TBC1D9, KAZN, HK2, IL6ST, SLC16A1, DIPK1A,
CTSK, SIRT3, TTN, AKR1B10, PAPSS1, ID1, S100A7, PCSK6, MAP4K4, DDR2, CRYAB, LEF1, KRT13, ADIPOQ, CHKB, CPB1, SDC2, GOLM1, TBC1D31, PCNA, TYMP, KDELR3, PI3, GASK1B, SLC26A2,
FBLN1, TRIB3, TM4SF1, FSTL1, AKR1C3, PLA2G4A, CLEC2B, IFI44, NDFIP1, EGFL6, FBN1, ZNF395, GNG11, SPRR2B, TIMP3, KLF4, COL6A1, SHTN1, S100A2, CCNG2, FBLN2, LOX, DNAJA3, BICC1, TMEM45A,
COL9A3, CFB, S100A8, LTB, SCD5, GJA1, COL15A1, CNN3, MMP1, GIMAP6, STK39, LIMA1, ZBTB35, COLEC12, COMMD3, AKR1C2, SPRR3, IL32, DUOX2, PLIN1, AUH, SYNE3, THBS4, STC2, NKX3-1,
YAP1, KRT17, COL11A1, RHOBTB3, KRT16, KIF5B, SNAI2, FN1, TCEAL9, WIPF1, LY96, IGFBP5, ZNF423, KCNJ2, GSN, MX1, MAL, EPB41L3, SSX1, HCP5, PDZRN3, JCHAIN, ITGAE, PGD, WNT5A,
MB, ZKSCAN1, CD164, TNNC2, NNT, FRS2, NPC1, LRRC15, GIMAP4, CEL, COL5A1, SLCO4A1, MYL1, CPA3, ZNF91, DUSP1, HLA-F, KRT14, F3, NTRK2, ATP6V0E1, PJA1, WSB1, HDGFL3, CALD1,
AMOTL2, GLT8D2, DNAJB9, ADARB1, CCR5, MFAP4, CIDEC, ADAM12, FRZB, LEP, KDM7A, IL1RN, DSC2, COL6A3, TNNI2, MMP12, FMOD, GBP1, BIRC7, ALDH3A2, SPRR1A, HOXB13, TRAM1, LAMA4, KMT5B,
IFITM1, PCOLCE, NID2, PPP1R3C, TUBB2A, H2AC6, KLHL41, NREP, EMP1, RAI14, HSPA6, CD3D, MMP2, SERPINB3, JAM3, NMRK1, PRRX1, ITGA6, ZEB1, CCL17, POLR2D, MARCHF6, CITED2, AKR1C1, SRSF1,
COL3A1, PLEKHM1, COG5, ADAMTS2, DSP, ZHX2, HSPG2, RSAD2, DCT, DLG1, MYL11, PEG10, ABCC1, ABHD6, CXCL13, DCN, DYNC1LI2, COL1A2, TNFSF10, CKS2, ACTA1, SOWAHC, GPM6B, IL11RA, UAP1,
MAFB, CHI3L2, TKTL1, SNCAIP, BPHL, IFITM3, CRNN, DAB2, BIRC3, TNFAIP6, OLFML2B, ITGBL1, RBMS3, TNNI1, MUC5AC, ATP6V1C1, TMEM14A, MMD, ECHDC3, DHCR24, SOD2, MARCHF7, ISG15, ARNT2, MARCKS
